# Up-regulated Genes In Hippocampus Of HD Q175 Mice PMID26900923

Organism: Homo sapiens
Source: Enrichr library HDSigDB Human 2021
Set type: gene signatures collected for Huntington's disease research
Resource: https://www.hdinhd.org/

Genes (420):
ABCA6 ABCA7 ABCA8 ABHD1 ACOT1 ACOT2 ACOT7 ACSM5 ACY3 ADA ADAM19 ADAMTS2 ADCY5 ADGRG1 ADI1 AFMID AGPS AGTR1 AIG1 ALCAM ALDH3A2 ANAPC2 ANAPC5 ANGPT1 ANLN
ANO2 ANTXR2 ANXA7 APOD ARHGAP24 ARHGDIA ARL10 ASL ATAD2B ATP6V1B1 ATP9A BAIAP3 BCHE BRINP3 BRS3 BSCL2 BUB3 CACNA1G CALCR CAMK2D CAMK2N2 CAPN5 CARHSP1 CASR CBX4
CBX8 CCDC88B CD151 CD200 CD24 CD36 CD82 CD99L2 CDC42EP1 CDHR1 CDK18 CDKN1C CDR2 CEROX1 CFAP221 CGREF1 CHDH CHIA CHL1 CIDEA CITED2 CLDN14 CLEC1A CLEC9A CMPK2
CNIH3 COBLL1 COL16A1 COL5A2 COL9A2 COMMD7 CPOX CPT2 CRACD CRYZL2P CTBP2 CTNNA1 CTNNB1 CTSL CTSV CUL7 CYBRD1 CYGB CYP27A1 CYTH1 DCLK3 DHRS1 DIXDC1 DNAH5 DNPEP
DOCK11 DPYSL5 DRC1 DUSP15 DUSP26 ECE2 EDIL3 EFEMP1 EFNB3 ELL2 EMILIN2 ENPP6 EPB41L4A ETNK2 EVI2A FABP7 FAH FAM219B FAM222A FBXO3 FEZ2 FGF1 FHIP1A FHL1 FIBIN
FKBP14 FLII FLOT1 FMNL2 FOLH1 FOLH1B FOXP2 FRMD5 FRZB FSTL5 FUZ GAB2 GAB4 GABRQ GALNT11 GAP43 GDA GDI1 GFRA1 GFRA2 GJB1 GLRA2 GLRA3 GLTP GNAI1
GNAI2 GNB4 GNG11 GNG12 GNG4 GPC3 GPR155 GPSM1 GRB14 GRHPR GRIK3 GRK4 GSN GUCY2F HCN3 HHIP HOXC6 HPCAL1 HSDL2 HTR5A HTR7 IDO2 IFT80 IGF2-AS IGFBP2
IGSF1 IL27RA ILK INTS4 IRS4 ISOC1 KCNF1 KHNYN KIAA1755 KITLG KIZ KLHL13 KLHL5 KPTN LHPP LONP2 LRRC3 LRRN1 LRRN3 LRRTM2 LTA4H LUM LYN LYPD1 MACROD1
MAGED2 MAGEL2 MAPK3 MARCHF8 MARCKS MASP1 MB21D2 MCUB MEIS1 MET METTL26 MGAT5B MIEF2 MINDY1 MRAP2 MRGPRE MRPL33 MSANTD3-TMEFF1 MSH3 MYL6B MYO1H MYT1 NAGK NALCN NEO1
NFE2L3 NFYA NIPAL3 NKX2-8 NOD1 NRP2 NTSR1 NYAP1 OLIG1 OLIG2 ONECUT1 ONECUT2 OPRL1 OSBPL5 OTOGL OXSR1 P2RX5 PAFAH1B3 PARM1 PARP12 PARP4 PAX2 PCDH10 PCDH11X PCDH11Y
PCDH15 PCDH19 PCDHGB6 PDE1C PDE4B PDLIM5 PGM5 PHACTR2 PLAGL1 PLCE1 PLCH1 PLCZ1 PLEKHB2 PLPP2 PLPPR1 PLSCR4 PLXNA3 PLXNC1 PNCK PPP1R14A PPP1R3B PRKACB PRKCQ PRMT2 PROKR2
PRPS1 PRPSAP1 PRRG1 PRRG3 PRUNE2 PSAT1 PTPRD PTPRF PTPRK PTPRO RAB9B RACGAP1 RAD21 RBM28 RBM43 RCAN3 RCN1 RDX RELL1 RFTN1 RHBDF1 RIMKLB RIT2 RND2 RND3
RNF180 RNF43 RNGTT RNPEP RPRM RPS6KA4 RPS6KA5 RRAGB RRM2B RSPO1 RSU1 RTKN2 RTL3 RTL8A RTL8B RTL8C RWDD3 RXRG S100B SAMD14 SCAPER SCCPDH SCML4 SCN3A SCN7A
SCN9A SDC2 SEC24D SEMA3A SEMA4D SERINC5 SFMBT2 SGPP2 SH3GL3 SH3KBP1 SHROOM1 SIRT2 SKAP2 SLA SLC10A7 SLC25A27 SLC45A3 SLC5A6 SLC6A15 SLC9D1 SLCO3A1 SLITRK1 SMOC1 SNCAIP SORCS1
SOSTDC1 SOX8 SPATS2L SPINT2 SPON1 SPPL3 SPTSSA SRD5A1 SSTR1 STAT6 STC1 STPG1 STYK1 SYPL1 SYT9 TACC2 TAL1 TBC1D9B TCF12 TEKT1 TERT TEX15 TGFA TIMM22 TIMP2
TMC3 TMEFF1 TMEM132E TMEM163 TMEM209 TMEM215 TMIE TMPRSS5 TMTC1 TMTC4 TP73 TRAK2 TRIB2 TRMT2B TRPA1 TRPC7 TRPV2 TUBA1A TUBA1B TUBB TYRP1 UBA3 UBE2E1 UCN3 USP11
VAT1 VWA5A WDR41 WDR6 WIZ WLS WNT16 WNT7B WSB1 XPR1 ZBTB8B ZCCHC12 ZCCHC18 ZCCHC24 ZFP57 ZNF317 ZNF423 ZNF488 ZNF512 ZSCAN2

Study: PMID:26900923
